Organism: Homo sapiens
Source: Harmonizome dataset CMAP Signatures of Differentially Expressed Genes for Small Molecules
Set type: small molecule perturbation
Association: gene-small molecule associations by differential expression of gene following small molecule perturbation
Measurement: gene expression by microarray

Increased expression (98):
- CBFA2T2 (CBFA2/RUNX1 partner transcriptional co-repressor 2)
- CYP4A11 (cytochrome P450 family 4 subfamily A member 11)
- IL13RA1 (interleukin 13 receptor subunit alpha 1)
- OR2B6 (olfactory receptor family 2 subfamily B member 6)
- ASMTL (acetylserotonin O-methyltransferase like)
- SMYD5 (SMYD family member 5)
- NCOR2 (nuclear receptor corepressor 2)
- WDR44 (WD repeat domain 44)
- TBC1D2B (TBC1 domain family member 2B)
- CLTCL1 (clathrin heavy chain like 1)
- CDC42BPA (CDC42 binding protein kinase alpha)
- NR3C1 (nuclear receptor subfamily 3 group C member 1)
- PARG (poly(ADP-ribose) glycohydrolase)
- FOXN3 (forkhead box N3)
- PUS7L (pseudouridine synthase 7 like)
- PLIN2 (perilipin 2)
- SETD4 (SET domain containing 4)
- TOB2 (transducer of ERBB2, 2)
- MALT1 (MALT1 paracaspase)
- IL6ST (interleukin 6 cytokine family signal transducer)
- ODF2 (outer dense fiber of sperm tails 2)
- DNAAF2 (dynein axonemal assembly factor 2)
- GOSR2 (golgi SNAP receptor complex member 2)
- NDST1 (N-deacetylase and N-sulfotransferase 1)
- HPS1 (HPS1 biogenesis of lysosomal organelles complex 3 subunit 1)
- HMX1 (H6 family homeobox 1)
- PTPN2 (protein tyrosine phosphatase non-receptor type 2)
- PKNOX2 (PBX/knotted 1 homeobox 2)
- LIG3 (DNA ligase 3)
- DLK2 (delta like non-canonical Notch ligand 2)
- AKAP12 (A-kinase anchoring protein 12)
- MFGE8 (milk fat globule EGF and factor V/VIII domain containing)
- TRPV1 (transient receptor potential cation channel subfamily V member 1)
- SUN2 (Sad1 and UNC84 domain containing 2)
- PDHA1 (pyruvate dehydrogenase E1 subunit alpha 1)
- KBTBD4 (kelch repeat and BTB domain containing 4)
- ACBD4 (acyl-CoA binding domain containing 4)
- BRAP (BRCA1 associated protein)
- CA5BP1 (carbonic anhydrase 5B pseudogene 1)
- GABRQ (gamma-aminobutyric acid type A receptor subunit theta)
- KIR2DS1 (killer cell immunoglobulin like receptor, two Ig domains and short cytoplasmic tail 1)
- SGSM3 (small G protein signaling modulator 3)
- NIPAL2 (NIPA like domain containing 2)
- FXR2 (FMR1 autosomal homolog 2)
- AVL9 (AVL9 cell migration associated)
- LIPE (lipase E, hormone sensitive type)
- ATG12 (autophagy related 12)
- CREB3L1 (cAMP responsive element binding protein 3 like 1)
- ACADS (acyl-CoA dehydrogenase short chain)
- CSPG5 (chondroitin sulfate proteoglycan 5)
- ZNF576 (zinc finger protein 576)
- SVIL (supervillin)
- SOCS2 (suppressor of cytokine signaling 2)
- WWC1 (WW and C2 domain containing 1)
- CCDC22 (CCC complex scaffolding subunit CCDC22)
- PLEKHF1 (pleckstrin homology and FYVE domain containing 1)
- GNS (glucosamine (N-acetyl)-6-sulfatase)
- ARHGAP33 (Rho GTPase activating protein 33)
- GRIN1 (glutamate ionotropic receptor NMDA type subunit 1)
- SDC2 (syndecan 2)
- LARP4B (La ribonucleoprotein 4B)
- FNBP1L (formin binding protein 1 like)
- CDHR2 (cadherin related family member 2)
- MAPK3 (mitogen-activated protein kinase 3)
- SLC1A4 (solute carrier family 1 member 4)
- ZNF277 (zinc finger protein 277)
- ANP32A (acidic nuclear phosphoprotein 32 family member A)
- LZTS1 (leucine zipper tumor suppressor 1)
- CLPS (colipase)
- CSH2 (chorionic somatomammotropin hormone 2)
- ZMYM2 (zinc finger MYM-type containing 2)
- RNF121 (ring finger protein 121)
- KIF2A (kinesin family member 2A)
- TTC4 (tetratricopeptide repeat domain 4)
- TGM2 (transglutaminase 2)
- MAP3K12 (mitogen-activated protein kinase kinase kinase 12)
- SLC10A1 (solute carrier family 10 member 1)
- TRD (T cell receptor delta locus)
- GSDMD (gasdermin D)
- PDCD4 (programmed cell death 4)
- BLK (BLK proto-oncogene, Src family tyrosine kinase)
- FOXRED2 (FAD dependent oxidoreductase domain containing 2)
- MPPE1 (metallophosphoesterase 1)
- TLE1 (TLE family member 1, transcriptional corepressor)
- ENOX2 (ecto-NOX disulfide-thiol exchanger 2)
- GSK3A (glycogen synthase kinase 3 alpha)
- ARFGEF2 (ARF guanine nucleotide exchange factor 2)
- GP1BA (glycoprotein Ib platelet subunit alpha)
- CRYAB (crystallin alpha B)
- KMT2A (lysine methyltransferase 2A)
- TCN2 (transcobalamin 2)
- LOXL3 (lysyl oxidase like 3)
- RRP12 (ribosomal RNA processing 12 homolog)
- PML (PML nuclear body scaffold)
- SEZ6L (seizure related 6 homolog like)
- MAP2K5 (mitogen-activated protein kinase kinase 5)
- FOXA2 (forkhead box A2)
- TCF7 (transcription factor 7)

Decreased expression (98):
- ZNF91 (zinc finger protein 91)
- NKX2-5 (NK2 homeobox 5)
- APOBEC2 (apolipoprotein B mRNA editing enzyme catalytic subunit 2)
- BCORL1 (BCL6 corepressor like 1)
- FANCF (FA complementation group F)
- URGCP (upregulator of cell proliferation)
- HHLA1 (HHLA1 neighbor of OC90)
- KCNN1 (potassium calcium-activated channel subfamily N member 1)
- EFNA3 (ephrin A3)
- AEN (apoptosis enhancing nuclease)
- GNA12 (G protein subunit alpha 12)
- NUP42 (nucleoporin 42)
- ZNF586 (zinc finger protein 586)
- MT4 (metallothionein 4)
- ART1 (ADP-ribosyltransferase 1)
- PACS1 (phosphofurin acidic cluster sorting protein 1)
- FAAP24 (FA core complex associated protein 24)
- CAMK1 (calcium/calmodulin dependent protein kinase I)
- ATG10 (autophagy related 10)
- STARD8 (StAR related lipid transfer domain containing 8)
- KYAT1 (kynurenine aminotransferase 1)
- MITF (melanocyte inducing transcription factor)
- TSPAN15 (tetraspanin 15)
- PISD (phosphatidylserine decarboxylase)
- PRDM5 (PR/SET domain 5)
- ZXDC (ZXD family zinc finger C)
- TLN1 (talin 1)
- SLC22A14 (solute carrier family 22 member 14)
- ZNF189 (zinc finger protein 189)
- MAL (mal, T cell differentiation protein (MAL blood group))
- CTSF (cathepsin F)
- LETM1 (leucine zipper and EF-hand containing transmembrane protein 1)
- SFXN1 (sideroflexin 1)
- ADAM9 (ADAM metallopeptidase domain 9)
- CNNM4 (cyclin and CBS domain divalent metal cation transport mediator 4)
- TOLLIP (toll interacting protein)
- CYP26A1 (cytochrome P450 family 26 subfamily A member 1)
- RAB3A (RAB3A, member RAS oncogene family)
- TIMP2 (TIMP metallopeptidase inhibitor 2)
- POLE (DNA polymerase epsilon, catalytic subunit)
- NT5C (5', 3'-nucleotidase, cytosolic)
- RNF39 (ring finger protein 39)
- PCOTH (prostate and testis expressed opposite C1QTNF9B and MIPEP)
- CETN1 (centrin 1)
- MVD (mevalonate diphosphate decarboxylase)
- ERF (ETS2 repressor factor)
- EGFL7 (EGF like domain multiple 7)
- ERCC6L (ERCC excision repair 6 like DNA helicase)
- NUDT18 (nudix hydrolase 18)
- C8ORF60
- GABRR2 (gamma-aminobutyric acid type A receptor subunit rho2)
- ASIC4 (acid sensing ion channel subunit family member 4)
- STIL (STIL centriolar assembly protein)
- GOLGA8B (golgin A8 family member B)
- TMEM242 (transmembrane protein 242)
- SUZ12P1 (SUZ12 pseudogene 1)
- RNF122 (ring finger protein 122)
- CD83 (CD83 molecule)
- CAPG (capping actin protein, gelsolin like)
- WDR4 (WDR4 tRNA N7-guanosine methyltransferase non-catalytic subunit)
- RFNG (RFNG O-fucosylpeptide 3-beta-N-acetylglucosaminyltransferase)
- TCIRG1 (T cell immune regulator 1, ATPase H+ transporting V0 subunit a3)
- PARP12 (poly(ADP-ribose) polymerase family member 12)
- ACTC1 (actin alpha cardiac muscle 1)
- TPSD1 (tryptase delta 1)
- DENND4C (DENN domain containing 4C)
- NMNAT2 (nicotinamide nucleotide adenylyltransferase 2)
- DSCAM (DS cell adhesion molecule)
- TFAP4 (transcription factor AP-4)
- LHB (luteinizing hormone subunit beta)
- GPRC5D (G protein-coupled receptor class C group 5 member D)
- RAD54L (RAD54 like)
- ERN2 (endoplasmic reticulum to nucleus signaling 2)
- VPS4B (vacuolar protein sorting 4 homolog B)
- IRF1 (interferon regulatory factor 1)
- ARHGEF38 (Rho guanine nucleotide exchange factor 38)
- ZNHIT2 (zinc finger HIT-type containing 2)
- DYNC1I1 (dynein cytoplasmic 1 intermediate chain 1)
- ALDH1A3 (aldehyde dehydrogenase 1 family member A3)
- INE1 (inactivation escape 1)
- TMPRSS6 (transmembrane serine protease 6)
- CCDC25 (coiled-coil domain containing 25)
- TMEM184C (transmembrane protein 184C)
- POLR3B (RNA polymerase III subunit B)
- RAP1GAP2 (RAP1 GTPase activating protein 2)
- IMPA1 (inositol monophosphatase 1)
- PRMT3 (protein arginine methyltransferase 3)
- DDX51 (DEAD-box helicase 51)
- PIPOX (pipecolic acid and sarcosine oxidase)
- SNX10 (sorting nexin 10)
- TMEM115 (transmembrane protein 115)
- IFIT2 (interferon induced protein with tetratricopeptide repeats 2)
- GMIP (GEM interacting protein)
- KLHL28 (kelch like family member 28)
- USP20 (ubiquitin specific peptidase 20)
- LGMN (legumain)
- CCNJL (cyclin J like)
- CA7 (carbonic anhydrase 7)

Gene set: SC-58125-208
